Organism: Homo sapiens
Source: ChEA3 benchmark signatures
Content: genes that go down after a single transcription factor is knocked out, knocked down or overexpressed (GEO study)

Genes (348):
ABCF2, ABLIM3, ACLY, ACTB, ACTG1, ACTN1, ACTN4, ADAM15, ADAR, AHNAK, AHNAK2, AKAP12, ALDOA, ANKHD1-EIF4EBP3, ANP32A, ANXA6, AP2B1, AP2S1, ATP1A1, ATP2A2, ATP5F1B, AXL, B4GALT1, BAG6, BCL9L,
BGN, BLTP2, C3, CADM3, CAPN1, CAPRIN1, CAVIN1, CBX5, CBX6, CCN1, CCT3, CCT5, CCT7, CCT8, CDC42BPB, CDCP1, CDKN1A, CENPF, CEP250, CERS2, CFL1, CHD3, CHD4, CKAP4, CLSTN1,
CLUH, CNN2, CNOT1, CNOT12, COPA, COTL1, CS, CSE1L, CSNK2A2, CTNNA1, CTNND1, CTTN, DAG1, DBN1, DCTN1, DDB1, DDX21, DDX24, DHCR24, DIAPH1, DLG5, DNMT1, DPYSL2, DST, DYNC1H1,
EEF1A1, EEF1G, EEF2, EHD2, EIF3B, EIF3C, EIF3CL, EIF3F, EIF3I, EIF3K, EIF3L, EIF4B, EIF4G1, EIF4H, EMC1, EMP1, ENO1, EPRS1, ERGIC1, ESYT1, EZR, FAT1, FBL, FBLN1, FDPS,
FKBP5, FLII, FLNA, FLNB, FOXK1, FTH1, FTL, FUS, G6PD, GANAB, GAPDH, GCN1, GLUL, GNAS, GNB1, GSTP1, GTF2I, H1-0, HADHA, HDGF, HDLBP, HMGB2, HNRNPA1, HNRNPA2B1, HNRNPA3,
HNRNPAB, HNRNPC, HNRNPD, HNRNPL, HNRNPU, HNRNPUL1, HOOK1, HRAS, HSP90AA1, HSP90AB1, HSPA1B, HSPA9, HSPD1, HSPE1, HSPG2, HUWE1, IARS1, IGF2R, ILF3, IMPDH2, IQGAP1, IRAK1, ITGA5, ITGB4, KHDRBS1,
KPNA2, KPNB1, KRT18, KRT7, LAMP1, LARP1, LASP1, LDHA, LDHB, LMNA, LMNB2, LRPPRC, LRRK1, MAP2K2, MAP4, MDH2, MKI67, MLEC, MPRIP, MSN, MT-CYB, MT-ND1, MT2A, MTCO1P12, MTRNR2L12,
MTRNR2L6, MYBBP1A, MYH9, MYOF, NAT10, NBEAL1, NDST1, NFIC, NIBAN2, NNMT, NOC2L, NUCLEOLIN, NUDC, NUMA1, NUP93, NUP98, OAZ1, PABPC1, PARP1, PCBP2, PDAP1, PEG10, PES1, PFAS, PFKP,
PHGDH, PLEC, PLXNB2, POLR1A, POLR2A, PRKDC, PRMT1, PRRC2A, PRRC2B, PRRC2C, PSAT1, PTBP1, PTDSS1, PTMA, PXDN, PYGB, RAB5C, RACK1, RANBP2, RCC1, RCC2, RHOA, RPL10A, RPL11, RPL12,
RPL13A, RPL14, RPL15, RPL17, RPL18, RPL18A, RPL19, RPL21, RPL22L1, RPL23A, RPL27A, RPL28, RPL3, RPL30, RPL31, RPL35, RPL36, RPL37A, RPL4, RPL41P2, RPL6, RPL7A, RPL7L1, RPL9, RPL9P8,
RPLP0, RPLP1, RPLP2, RPS10, RPS13, RPS15, RPS17, RPS19, RPS20, RPS23, RPS25, RPS26, RPS27, RPS27A, RPS28, RPS3, RPS5, RPS6, RPS6KA2, RPS7, RPS8, RPS9, RRBP1, RRM2, RSL24D1,
RUVBL2, SCARB1, SCNN1A, SDC4, SDHA, SEC16A, SEC61A1, SEPTIN9, SERPINE1, SF3B2, SHC1, SHMT2, SLC16A3, SLC1A5, SLC20A1, SLC22A5, SLC25A3, SLC25A5, SLC3A2, SLC7A1, SLC7A5, SMARCA4, SMPD4, SND1, SNRNP200,
SON, SPTAN1, SPTBN1, SRMS, SRPRA, SRRM2, SSRP1, STC2, STIP1, STOM, SUPT16H, TAF15, TARS1, TBC1D1, TBC1D16, TCOF1, TCP1, TFRC, THBS1, THRAP3, TLN1, TMED7-TICAM2, TMSB10, TNPO2, TP53,
TPM3, TPM4, TRIM28, TUBB2A, TUBB4B, TUFM, TYMS, UBE2V1, UBR4, UBR5, UQCRC2, USP22, VARS1, VDAC1, VIM, WARS1, WDR82P1, XRCC5, XRCC6, YARS1, YBX1, YWHAG, ZYX

Experiment: MBD2 KD HMLER HUMAN GSE63234 RNASEQ DOWN
